Berbamine (dihydrochloride)_RPMI-7951
Homo sapiens, Harmonizome dataset Tahoe Therapeutics Tahoe 100M Perturbation Atlas

Berbamine (dihydrochloride) perturbation in RPMI-7951 cell line (Tahoe Therapeutics)

Set type: drug perturbation
Association: gene-drug perturbation associations by differential expression of gene following drug perturbation
Measurement: gene expression by RNA-seq

Increased expression (100):
- FN1 (fibronectin 1)
- NDRG1 (N-myc downstream regulated 1)
- PSD3 (pleckstrin and Sec7 domain containing 3)
- KCNMA1 (potassium calcium-activated channel subfamily M alpha 1)
- SLC6A6 (solute carrier family 6 member 6)
- ANXA2 (annexin A2)
- CD109 (CD109 molecule)
- ZNF292 (zinc finger protein 292)
- ERRFI1 (ERBB receptor feedback inhibitor 1)
- PLOD2 (procollagen-lysine,2-oxoglutarate 5-dioxygenase 2)
- EIF4H (eukaryotic translation initiation factor 4H)
- HNRNPA2B1 (heterogeneous nuclear ribonucleoprotein A2/B1)
- IER3 (immediate early response 3)
- SF3B1 (splicing factor 3b subunit 1)
- CEMIP (cell migration inducing hyaluronidase 1)
- PFKFB4 (6-phosphofructo-2-kinase/fructose-2,6-biphosphatase 4)
- WSB1 (WD repeat and SOCS box containing 1)
- PDE4D (phosphodiesterase 4D)
- MCTP2 (multiple C2 and transmembrane domain containing 2)
- ANGPTL4 (angiopoietin like 4)
- GNPDA1 (glucosamine-6-phosphate deaminase 1)
- ADM (adrenomedullin)
- KDM4B (lysine demethylase 4B)
- SBF2 (SET binding factor 2)
- DDIT4 (DNA damage inducible transcript 4)
- FAM13A (family with sequence similarity 13 member A)
- EGFR (epidermal growth factor receptor)
- LRRFIP1 (LRR binding FLII interacting protein 1)
- FGFR1 (fibroblast growth factor receptor 1)
- NAV2 (neuron navigator 2)
- KMT2E (lysine methyltransferase 2E (inactive))
- MAML2 (mastermind like transcriptional coactivator 2)
- ESYT2 (extended synaptotagmin 2)
- ANO6 (anoctamin 6)
- RBMS3 (RNA binding motif single stranded interacting protein 3)
- FNDC3B (fibronectin type III domain containing 3B)
- WWTR1 (WW domain containing transcription regulator 1)
- LMNA (lamin A/C)
- TRIO (trio Rho guanine nucleotide exchange factor)
- MGAT5 (alpha-1,6-mannosylglycoprotein 6-beta-N-acetylglucosaminyltransferase)
- ZNF395 (zinc finger protein 395)
- KDM3A (lysine demethylase 3A)
- MYOF (myoferlin)
- LOC112694756 (uncharaterized LOC112694756)
- CAVIN1 (caveolae associated protein 1)
- CCDC88A (coiled-coil and HOOK domain protein 88A)
- SRRM2 (serine/arginine repetitive matrix 2)
- OGA (O-GlcNAcase)
- GNL3 (G protein nucleolar 3)
- GOLGB1 (golgin B1)
- TMEM178B (transmembrane protein 178B)
- BZW1 (basic leucine zipper and W2 domains 1)
- MORF4L2 (mortality factor 4 like 2)
- RABGEF1 (RAB guanine nucleotide exchange factor 1)
- ALCAM (activated leukocyte cell adhesion molecule)
- UBE2E2 (ubiquitin conjugating enzyme E2 E2)
- BZW2 (basic leucine zipper and W2 domains 2)
- TRA2A (transformer 2 alpha homolog)
- GLS2 (glutaminase 2)
- RRBP1 (ribosome binding protein 1)
- SLC39A14 (solute carrier family 39 member 14)
- SNAP25 (synaptosome associated protein 25)
- PTPN14 (protein tyrosine phosphatase non-receptor type 14)
- LCORL (ligand dependent nuclear receptor corepressor like)
- ZMYND8 (zinc finger MYND-type containing 8)
- TPT1 (tumor protein, translationally-controlled 1)
- LRRC23 (leucine rich repeat containing 23)
- MEF2A (myocyte enhancer factor 2A)
- USP3 (ubiquitin specific peptidase 3)
- RPL30 (ribosomal protein L30)
- RTN4 (reticulon 4)
- FLNA (filamin A)
- UBE2E1 (ubiquitin conjugating enzyme E2 E1)
- SNX14 (sorting nexin 14)
- CDC73 (cell division cycle 73)
- AKAP9 (A-kinase anchoring protein 9)
- RSRP1 (arginine and serine rich protein 1)
- GYS1 (glycogen synthase 1)
- ARRDC3 (arrestin domain containing 3)
- MBD5 (methyl-CpG binding domain protein 5)
- SEC24D (SEC24 homolog D, COPII component)
- SEC31A (SEC31 homolog A, COPII component)
- YWHAQ (tyrosine 3-monooxygenase/tryptophan 5-monooxygenase activation protein theta)
- YEATS2 (YEATS domain containing 2)
- PPP3CC (protein phosphatase 3 catalytic subunit gamma)
- LOXL2 (lysyl oxidase like 2)
- RERE (arginine-glutamic acid dipeptide repeats)
- SCFD2 (sec1 family domain containing 2)
- AFDN (afadin, adherens junction formation factor)
- HMGA2 (high mobility group AT-hook 2)
- RASA3 (RAS p21 protein activator 3)
- DGKD (diacylglycerol kinase delta)
- PRKRIP1 (PRKR interacting protein 1)
- PPP2R2A (protein phosphatase 2 regulatory subunit Balpha)
- CEP250 (centrosomal protein 250)
- MAP4K4 (mitogen-activated protein kinase kinase kinase kinase 4)
- SFXN1 (sideroflexin 1)
- AMZ1 (archaelysin family metallopeptidase 1)
- ANKRD10 (ankyrin repeat domain 10)
- EYA1 (EYA transcriptional coactivator and phosphatase 1)

Decreased expression (100):
- B2M (beta-2-microglobulin)
- GAPDH (glyceraldehyde-3-phosphate dehydrogenase)
- SPARC (secreted protein acidic and cysteine rich)
- STC1 (stanniocalcin 1)
- VIM (vimentin)
- TMSB10 (thymosin beta 10)
- HSPA5 (heat shock protein family A (Hsp70) member 5)
- COL1A1 (collagen type I alpha 1 chain)
- HLA-B (major histocompatibility complex, class I, B)
- UBC (ubiquitin C)
- MT2A (metallothionein 2A)
- COL1A2 (collagen type I alpha 2 chain)
- HSP90B1 (heat shock protein 90 beta family member 1)
- ENO1 (enolase 1)
- IFI6 (interferon alpha inducible protein 6)
- NRP1 (neuropilin 1)
- SERPINE1 (serpin family E member 1)
- CDH13 (cadherin 13)
- FTL (ferritin light chain)
- EIF2AK2 (eukaryotic translation initiation factor 2 alpha kinase 2)
- POTEF (POTE ankyrin domain family member F)
- SP100 (SP100 nuclear body protein)
- TIMP1 (TIMP metallopeptidase inhibitor 1)
- PALM2AKAP2 (PALM2 and AKAP2 fusion)
- MMP2 (matrix metallopeptidase 2)
- PKM (pyruvate kinase M1/2)
- SCD (stearoyl-CoA desaturase)
- HLA-A (major histocompatibility complex, class I, A)
- RPS27A (ribosomal protein S27a)
- CALU (calumenin)
- CALR (calreticulin)
- IFI44L (interferon induced protein 44 like)
- TPM1 (tropomyosin 1)
- HSP90AB1 (heat shock protein 90 alpha family class B member 1)
- NAV1 (neuron navigator 1)
- MAGI2 (membrane associated guanylate kinase, WW and PDZ domain containing 2)
- COL6A1 (collagen type VI alpha 1 chain)
- RAB7A (RAB7A, member RAS oncogene family)
- MMP12 (matrix metallopeptidase 12)
- H1-0 (H1.0 linker histone)
- GSK3B (glycogen synthase kinase 3 beta)
- EGR1 (early growth response 1)
- P4HB (prolyl 4-hydroxylase subunit beta)
- ASH1L (ASH1 like histone lysine methyltransferase)
- ATP2B1 (ATPase plasma membrane Ca2+ transporting 1)
- IL1B (interleukin 1 beta)
- MX2 (MX dynamin like GTPase 2)
- ASPH (aspartate beta-hydroxylase)
- PARP14 (poly(ADP-ribose) polymerase family member 14)
- ZC3HAV1 (zinc finger CCCH-type containing, antiviral 1)
- PGK1 (phosphoglycerate kinase 1)
- ITPR1 (inositol 1,4,5-trisphosphate receptor type 1)
- GLIS3 (GLIS family zinc finger 3)
- S100A6 (S100 calcium binding protein A6)
- EIF4A1 (eukaryotic translation initiation factor 4A1)
- MAP2K1 (mitogen-activated protein kinase kinase 1)
- CTNNB1 (catenin beta 1)
- ITGA11 (integrin subunit alpha 11)
- PLSCR1 (phospholipid scramblase 1)
- EPSTI1 (epithelial stromal interaction 1)
- MCL1 (MCL1 apoptosis regulator, BCL2 family member)
- DOCK5 (dedicator of cytokinesis 5)
- RSAD2 (radical S-adenosyl methionine domain containing 2)
- VMP1 (vacuole membrane protein 1)
- ERBIN (erbb2 interacting protein)
- OSMR (oncostatin M receptor)
- SOD2 (superoxide dismutase 2)
- C1R (complement C1r)
- COL5A1 (collagen type V alpha 1 chain)
- INHBA (inhibin subunit beta A)
- CCNL1 (cyclin L1)
- COL6A2 (collagen type VI alpha 2 chain)
- IFI16 (interferon gamma inducible protein 16)
- APCDD1L (APC down-regulated 1 like)
- YWHAE (tyrosine 3-monooxygenase/tryptophan 5-monooxygenase activation protein epsilon)
- IFITM3 (interferon induced transmembrane protein 3)
- RIGI (RNA sensor RIG-I)
- SREK1 (splicing regulatory glutamic acid and lysine rich protein 1)
- ITGAV (integrin subunit alpha V)
- STAT1 (signal transducer and activator of transcription 1)
- NPAS2 (neuronal PAS domain protein 2)
- RPS19 (ribosomal protein S19)
- LDHA (lactate dehydrogenase A)
- AHNAK (AHNAK nucleoprotein)
- FRMD4A (FERM domain containing 4A)
- ADAMTS6 (ADAM metallopeptidase with thrombospondin type 1 motif 6)
- IQGAP1 (IQ motif containing GTPase activating protein 1)
- CDC42BPA (CDC42 binding protein kinase alpha)
- PHLDA1 (pleckstrin homology like domain family A member 1)
- NUCKS1 (nuclear casein kinase and cyclin dependent kinase substrate 1)
- NFATC2 (nuclear factor of activated T cells 2)
- IGFBP3 (insulin like growth factor binding protein 3)
- CST3 (cystatin C)
- SSH1 (slingshot protein phosphatase 1)
- NPM1 (nucleophosmin 1)
- FTH1 (ferritin heavy chain 1)
- ZFP36L1 (ZFP36 like 1 zinc finger CCCH-type)
- SCARB2 (scavenger receptor class B member 2)
- BCAT1 (branched chain amino acid transaminase 1)
- DDX60L (DExD/H-box 60 like)
